Organism: Homo sapiens
Source: Harmonizome dataset GEO Signatures of Differentially Expressed Genes for Small Molecules
Set type: small molecule perturbation
Association: gene-small molecule associations by differential expression of gene following small molecule perturbation
Measurement: gene expression by microarray

Increased expression (698):
AAMDC, ABCB6, ABHD14B, ABHD17B, ABHD3, ABHD6, ABI2, ACD, ACTR3B, ACVR1B, ACVR2A, ADAM9, ADM, ADRB2, AGAP3, AGFG2, AHDC1, AJUBA, AKAP1, ALCAM, ALS2, AMPD2, ANKDD1A, ANKMY2, ANKRD27,
ANKRD9, ANKS1A, ANO5, AP3M2, APAF1, APOLD1, ARG2, ARHGAP5, ARHGEF10, ARID4A, ARL3, ARMCX2, ARRDC3, ASF1A, ATAD2, ATG101, ATG2A, ATG2B, ATP1B1, ATP23, ATP6V1A, ATP8B2, B3GALNT2, B3GNT2, B4GALT5,
BAG1, BAG3, BAG4, BARD1, BASP1, BBS12, BBS7, BCORL1, BEND3, BEX2, BLVRA, BMPR1A, BNIP3, BRI3BP, BRWD1, BSPRY, BTBD3, BTG3, BZW2, C2CD2L, C2orf69, C4orf46, CABLES2, CACNB3, CALU,
CAMK2G, CAMLG, CAMSAP1, CARD19, CASTOR1, CBX6, CCDC112, CCDC28B, CCND2, CCNE1, CCNE2, CCNF, CCNG2, CCP110, CD59, CDC14A, CDC14B, CDC42EP3, CDC7, CDCA4, CDK2, CDK2AP2, CDK4, CDKN1C, CDKN2B,
CDKN2C, CDKN2D, CDKN3, CDR2, CEP68, CEP85L, CERS6, CFAP20, CFAP36, CHCHD7, CHKA, CHLSN, CHST12, CKAP2, CKS2, CLIC4, CLN8, CMC2, CNKSR2, COA1, COA7, COPRS, CORO1C, CPD, CPM,
CPNE3, CPT1A, CREG1, CSPP1, CTNNAL1, CXXC1, CYB5R1, CYBRD1, CYP26B1, CYP2U1, CYTH3, DAAM1, DALRD3, DBN1, DBP, DCUN1D4, DDIT4, DENND2C, DENND5A, DGKE, DHCR7, DLEU1, DLL1, DMXL1, DNAAF2,
DNAI4, DNAJB11, DNAJC1, DNAJC10, DOCK4, DONSON, DOP1A, DPY19L1, DPYSL2, DSE, DSTN, DTL, DUSP2, DUSP7, E2F7, EAF2, EEF2K, EEIG2, EFNB2, EGR2, EHD4, ELMOD2, ELOVL6, EMC9, EML5,
ENDOU, ENKD1, ERVK13-1, ETHE1, EXTL2, EZH2, FABP5, FAM131A, FAM135A, FAM167B, FAM216A, FAM241A, FAM89A, FAM89B, FAM8A1, FANCA, FBXL16, FBXL18, FBXO3, FBXO31, FBXO45, FGFR1, FHOD1, FIG4, FIGNL1,
FKBP11, FKBP14, FKBP1B, FKBP4, FKBP7, FYN, FZD3, GADD45A, GALE, GALNT3, GAPT, GATM, GCA, GCH1, GCHFR, GET1, GFPT1, GINS4, GK, GLA, GLCE, GLRX, GLRX2, GLS, GLS2,
GM2A, GMCL1, GMCL2, GMNN, GMPS, GNA11, GNS, GOLGA1, GPD1L, GPN3, GPR119, GPR155, GPR160, GPRASP2, GRHL1, GSDMB, GZF1, H1-10, H2AJ, H3-3B, HABP4, HADH, HCN3, HELLS, HERC5,
HEXB, HEXIM1, HILPDA, HK1, HK2, HLA-DQA1, HLTF, HMG20B, HMMR, HRAS, HS2ST1, HS6ST1, HSDL2, HSF2, HSPA13, HSPA1A, HSPA1B, HSPB1, HSPD1, HYCC1, HYCC2, IDH1, IDH3A, IER3, IFFO2,
IGSF3, IKBIP, IL22RA2, IMPA2, ING2, INPP4A, INPP5K, IPMK, IRGQ, IRS1, ISG20L2, ITIH4, ITPR1, ITPR1-DT, ITPRIPL1, ITSN1, JARID2, JPT1, KAT7, KATNB1, KBTBD8, KCTD21, KCTD6, KDM1A, KDM1B,
KDM2A, KDM5B, KDSR, KIAA0513, KIAA0930, KIAA1958, KIF11, KIF1B, KIF1C, KIF21B, KIF3A, KIF5C, KLF4, KLHL15, KLHL7, KLHL8, KPNA2, KSR1, L3MBTL3, LAMC1, LBR, LCAT, LCORL, LEPROTL1, LGALS1,
LGALS8, LGMN, LGR4, LIN52, LIN7B, LINC00597, LMNB2, LOC100129406, LOC100132741, LOC149401, LOC154761, LOC284219, LOC401002, LOC729680, LONRF3, LPCAT4, LRP5L, LRP8, LRR1, LRRC1, LRRTM3, LSS, LUZP1, LY6E, LYRM7,
MACF1, MAD2L2, MAFF, MAP3K13, MAP3K21, MAP3K3, MAP3K9, MARCKSL1, MARS2, MATR3, MCM3AP-AS1, MDN1, MEGF9, MERTK, MEX3D, MFN1, MGAT4A, MICA, MIMS1, MINPP1, MIR22HG, MLXIP, MNMIP1, MORC4, MPC1,
MPZL1, MRI1, MSH6, MTCL1, MTFR1, MUC20, MUM1, MXD1, MXRA7, MYADM, MYBL1, MYCBP, MYO18A, MYO1E, N4BP3, NAA40, NADK2, NAGK, NAMPT, NANOS1, NANS, NAP1L5, NAPB, NARS2, NATD1,
NBEAL1, NCOA7, NDC80, NEMP1, NETO2, NFE2L3, NFIL3, NKX3-1, NLN, NME1, NME4, NME7, NMRK1, NMT2, NOL4L, NOP16, NPTN, NR2F6, NR4A2, NRM, NT5DC2, NUCB2, NUSAP1, OAT, OVGP1,
OVOS2P, OXR1, P4HA1, PABPC4L, PAICS, PAIP2B, PALS1, PAPSS1, PAQR8, PARD6B, PAXIP1, PBK, PCDH17, PCMT1, PCSK7, PCYOX1, PDE6D, PDLIM5, PDP2, PDXP, PEG10, PELI3, PER1, PEX5, PFN2,
PGAP1, PGM2L1, PGP, PGPEP1, PGRMC2, PHF13, PHF20, PHLDA2, PI4K2A, PIEZO1, PIK3R2, PJA1, PKM, PLA2G12A, PLA2G15, PLAG1, PLEKHA8, PLK2, PLXNA1, PNP, POLB, PPA1, PPARA, PPARGC1B, PPAT,
PPM1J, PPP1R16A, PPP1R26, PRAG1, PRAMEF8, PRC1, PRDX2, PREPL, PRKAB2, PRKACA, PRKCD, PRKCI, PRMT5, PROSER2, PRXL2B, PSMG1, PTGER4, PTOV1, PTP4A1, PTTG1, PUS7, PXYLP1, QKI, RAB20, RAB23,
RAB24, RAB40B, RAB8B, RALA, RALGAPA2, RAP2A, RASAL2, RASGEF1A, RASSF7, RCAN1, RCN2, RDH10, RDH11, RDH13, RECK, RELL1, RHOC, RHPN2, RMDN3, RNASET2, RNF130, RNF24, RORA, RPAP3, RPRD1A,
RRAGD, RRP1B, RTN3, RUSC1, RWDD2A, SAMHD1, SAMTOR, SANBR, SAPCD1, SCAI, SCPEP1, SDE2, SDF2L1, SDHD, SEC11C, SEC24D, SEPTIN11, SERAC1, SERPINI1, SESN2, SETD6, SGMS1, SGPP2, SGTB, SIRAL1,
SIRT4, SLAIN1, SLC15A2, SLC16A1, SLC17A5, SLC19A2, SLC22A15, SLC25A29, SLC25A30, SLC30A1, SLC30A4, SLC31A1, SLC39A14, SLC44A1, SLC4A11, SLC66A2, SLC9A6, SMAD5, SMC6, SMCO4, SMIM10L2B, SNAPC1, SNTB2, SNX30, SOBP,
SPAG1, SPATA2L, SPATS2, SPECC1, SPIRE1, SPRED2, SPSB2, SPTSSA, SQLE, SRGAP2, SRGAP2B, SRGAP2C, SRPK1, SRR, SS18L1, ST8SIA4, STARD5, STMN1, STOM, STRA13, STX3, STX6, STXBP1, SUN1, SUV39H2,
SYBU, SYNJ1, SYNJ2, SYT11, TBC1D12, TBC1D24, TCF19, TESK2, TEX2, TEX30, THAP2, TIMP2, TIPIN, TKT, TM7SF2, TMEM106C, TMEM170B, TMEM256, TMEM38A, TMEM38B, TMEM64, TMEM69, TMOD2, TMTC4, TNF,
TNFRSF10D, TNIP1, TOB2, TOP2A, TOR1AIP2, TP53INP1, TPM1, TPST2, TRIM24, TRIM65, TRIP10, TSEN54, TSHZ1, TSPAN13, TSPAN5, TTBK2, TTC39B, TTC39C, TTLL5, TUBB2A, TUBB6, TUBG1, TUFT1, TULP3, TWSG1,
TXN, TXNDC16, UAP1L1, UBE2H, UBE2T, UCHL3, UNC119B, USP40, USP6NL, VAT1, VCL, VEGFA, WASF1, WDR19, WDR47, WDR76, WIPI1, WNT16, XIST, XYLT2, YEATS2, ZC2HC1A, ZCCHC24, ZDHHC9, ZFTA,
ZMYND19, ZNF20, ZNF212, ZNF232, ZNF250, ZNF324, ZNF331, ZNF367, ZNF439, ZNF443, ZNF540, ZNF555, ZNF664, ZNF709, ZNF711, ZNF789, ZNF823, ZNF850, ZNG1A, ZNRF3, ZSCAN16, ZSCAN2, ZUP1

Decreased expression (452):
A4GNT, ABCA1, ABCB1, ABCB4, ABCG1, ABLIM1, ACKR3, ACP5, ACSL5, ACSM3, ACYP2, ADAM29, ADCY7, ADPRH, ADTRP, AIMP1, AKAP10, ALG14, ALG8, ALKBH3, AMPD3, ANAPC13, AP5S1, APOBEC3F, ARAF,
ARHGAP9, ARL11, ATF1, ATM, ATRIP, ATXN10, AVEN, AZI2, BANP, BBS2, BCLAF1, BHLHE40, BICRAL, BLM, BMP6, BNC2, BORCS7, BPTF, BRPF3, BTN3A2, BTN3A3, C11orf68, C12orf43, C2orf42, CABLES1,
CARD6, CARD8-AS1, CASD1, CASP4, CCDC43, CCDC62, CCR6, CDK3, CDKL1, CELSR1, CEP41, CFLAR, CHMP3, CHPT1, CHTOP, CHURC1, CIRBP, CKAP4, CLEC2D, CLK4, CLLU1, CNR1, COA3, COIL, COL9A3,
COMMD10, COQ2, COQ7, CREBBP, CREM, CRIM1, CRTC3, CST7, CTCF, CTLA4, CTSO, CUL5, CXCR1, CXCR3, CYB561D2, DAZAP2, DCPS, DCTN4, DDX17, DDX3Y, DDX59, DDX60, DEAF1, DENND1B, DENND2D,
DENND4B, DESI2, DET1, DHX35, DIS3L, DLGAP1-AS1, DMAC2L, DMD, DRC5, DUS3L, DUSP4, DYNLT4, E2F5, ECHDC2, ECPAS, EDEM1, EFCAB13, EHMT1, ELP6, EOGT, EPC1, EPC2, ERAP1, ERMAP, ERV3-2,
EXOG, FAIM, FBXL5, FBXO6, FKRP, FKTN, FLJ32255, FLJ38717, FMNL1, FRY-AS1, GABPA, GBP1, GBP3, GBP4, GDAP1, GGPS1, GIMAP2, GIN1, GLMN, GMEB1, GMEB2, GSAP, GTF2H5, GTF2IRD2, GTF3C2,
GTF3C3, GTF3C6, GTPBP8, GZMB, HCG11, HDDC2, HENMT1, HERC6, HLA-F, HMGXB4, HOXA7, HSF5, HSH2D, HUS1, HYMAI, IBA57, ICAM2, IFT57, IKBKB, IKZF3, IL20RB, IL2RA, IL2RB, ING3, ING5,
INO80, INO80C, INTS7, IQGAP2, IRF9, ITGAL, ITPRIPL2, KAT5, KAT6B, KBTBD7, KDM5D, KIAA1652, KLHL27, KLHL42, KMT5B, KNL1, KRT10, L3MBTL2, LANCL2, LARP7, LARS2, LDLRAD4, LIMD2, LINC00525, LIPT1,
LOC100049716, LOC100130175, LOC100130458, LOC100287896, LOC100505650, LOC153682, LOC286437, LOC339803, LOC374443, LOC388692, LRIF1, LRP12, LRRC37A, LSM5, LYRM2, MAD1L1, MAP2K7, MAP3K1, MAPK4, MARCHF1, MARF1, MBD6, MBTPS2, MCM9, MCRS1,
MEPCE, METTL18, METTL25, METTL4, METTL8, MFSD6, MIB2, MICU2, MLH1, MMAA, MPDU1, MR1, MRPL27, MRPL54, MSL3, MTBP, MTIF3, MTMR2, MTX1, MTX3, MX2, MYO5A, MYO5C, MZF1, N4BP2L2,
NAE1, NBN, NDUFC1, NDUFS2, NFYC, NHLRC2, NIPAL2, NIPSNAP3A, NMB, NME6, NMI, NOL12, NRDE2, NSMAF, NSUN4, NUBP1, NUDT15, NUDT9P1, NXT2, OCIAD1, OGFOD3, OPA3, P2RX1, PARP11, PARP12,
PATZ1, PBRM1, PCBP1-AS1, PCED1B, PCGF1, PCIF1, PDE4B, PDHB, PDK4, PFDN1, PGGT1B, PHF11, PIGB, PIGG, PIGV, PITPNM2, PLAC9, PMF1, PNISR, POLE4, POU6F1, PPP1R11, PRDM10, PSMA3-AS1, PSMB8,
PSTK, PTPRC, PVRIG, PYROXD1, RAB4B, RABEP2, RABGGTA, RABIF, RAD51D, RASGRP1, RBM14-RBM4, RBM22, RBM23, RBM39, RBM43, RBM4B, RBMS1, RCBTB2, RCSD1, RELB, RESF1, RGP1, RGS13, RIPK1, RNASE6,
RNF125, RNF14, RRN3P2, RTP4, S1PR1, SASH3, SAYSD1, SCAF8, SCP2, SDCBP2-AS1, SECISBP2, SENP1, SENP6, SETDB1, SGK3, SH3TC1, SHC1, SHISA5, SHISAL2A, SKIL, SLA, SLC25A45, SLC35A5, SLC35D2, SMA4,
SMARCAL1, SMIM11, SMIM7, SMYD2, SNORD124, SNRNP35, SNX9, SOCS1, SP2, SPAG7, SPART, SPMIP4, SREK1, SREK1IP1, STAMBPL1, STK11IP, SUCO, SULF2, SVBP, SYNE1, SYNE2, SYNJ2BP, SYS1, TASOR, TBC1D9,
TGIF1, THAP1, THOC6, TINF2, TM2D1, TMBIM4, TMEM126A, TMEM168, TMEM185B, TMEM209, TMEM252, TMEM267, TMEM80, TMEM87A, TNRC18, TOE1, TRAF3IP3, TRBC1, TRIB1, TRIM13, TRIM56, TRMO, TRMT2B, TSPOAP1-AS1, TSPYL3,
TTC14, TTC22, TTC27, TTC31, TXLNGY, TXNIP, UBE2D4, UBR5, UBTD1, UBTF, UBXN8, UFL1, UQCC1, USF3, USP16, USP46, VBP1, VPS37C, VRK2, WARS2, WIPF1, WNT10A, ZBED5, ZBTB1, ZBTB18,
ZBTB3, ZBTB38, ZC3H4, ZC3H6, ZC3HC1, ZCCHC10, ZCCHC4, ZEB2, ZFP64, ZFX, ZFY, ZMYND11, ZNF165, ZNF24, ZNF33A, ZNF341, ZNF507, ZNF518A, ZNF532, ZNF573, ZNF621, ZNF688, ZNF689, ZNF713, ZNF785,
ZNF790-AS1, ZWINT

Gene set: valproic acid_homo sapiens_gpl570_gse14973
Study: GSE14973
Link: http://www.ncbi.nlm.nih.gov/geo/query/acc.cgi?acc=GSE14973
